# Nrl Deficiency mouse GSE4051 sample 265

Organism: Mus musculus
Source: Enrichr library Gene Perturbations from GEO
Set type: genes differentially expressed after knockdown, knockout, mutation or overexpression of the named gene
Resource: http://www.ncbi.nlm.nih.gov/geo/

Up-regulated or higher (382):
1200016E24RIK, 1500011B03Rik, 1700049E17Rik2, 1700091H14Rik, 2810037O22Rik, 3110073H01Rik, 4930447C04Rik, 4930549O18Rik, 4933438K21Rik, 9430098F02Rik, 9630009C16, A730073F16RIK, A730089K16Rik, A830021M18Rik, A930018M24Rik, A930033H14Rik, Abcb4, Abcg1, Abhd3, Acbd6, Ackr4, Acsl3, Adcy2, Adrb1, Ahcyl2,
AI503301, Akap11, Aldh3a2, Amfr, Ampd2, Ank, Apoe, Arr3, Arrdc3, Arxes2, Atp10d, Atp5me, Atp6v1a, AW046287, AW413774, B2m, Bach2, BC031181, Bcat1, Bmp2k, C030009J22Rik, C78760, C79246, Cacna1h, Cadm3,
Calm1, Calu, Camk2b, Casp7, Cbfb, Ccdc136, Ccdc43, Cckbr, Ccnl1, Cd83, Cep170b, Cep20, Cfap36, Cfdp1, Chgb, Chkb, Chrnb4, Ckb, Clca1, Clcn3, Clic4, Cltb, Cngb3, Cnst, Cog3,
Col4a5, Crot, Crxos, Crybg3, Csprs, Csrnp2, Cstf2t, Ctss, Cwc15, Cxxc5, D430019H16Rik, Dct, Ddhd2, Dnajb2, Dnajb9, Dpy19l4, Dusp16, Dusp5, E430024I08Rik, Eapp, Ece1, Egr1, Egr2, Eif1a, Eif2s3x,
Eif4a2, Elovl2, Elovl5, Eml4, En2, Enoph1, Epha10, Ercc3, Erdr1x, Erh, Erich6, Etfrf1, Eya1, Fabp7, Fam169a, Fam171b, Fbxl14, Fbxl5, Fem1c, Fgfbp3, Fkbp9, Fmn1, Fnip2, Fos, Fth1,
Fubp3, Gabarap, Gabarapl1, Galnt13, Gar1, Gas2, Gdpd3, Gem, Gja1, Glyr1, Gm10401, Gm10482, Gm11772, Gm17066, GM19831, GM20213, GM20249, Gm4792, Gm5643, Gm6225, GM7844, Gnat2, Gnb3, Gngt2, Gpat3,
Gpr155, Grsf1, Gsdme, Guca1a, Guk1, Gulo, Gzmm, H2ac25, H2bc13, H2bc21, H2bc27, H2bc4, H3c14, Harbi1, Hba-a2, Hbb-b1, Higd2a, Hilpda, Hk2, Hnrnpa1, Hnrnph3, Hopx, Hsd17b12, Hspa5, Hspb6,
Idh3a, Ifrd1, Il18, Inafm2, Inhbb, Insm2, Isg20l2, Jam3, Kcne2, Kctd10, Kctd9, Kif13a, Klf10, Klhl4, Klhl42, Klhl5, Lbr, Lgalsl, Lig1, LOC100039111, LOC100504952, LOC106740, LOC624295, Lrif1, Lrp12,
Lrrc4, Lrrc8b, Mab21l1, Magoh, Gckr, Map6, Mb21d2, Med10, Megf9, Mettl9, Mex3b, Mier3, Mlxip, Morc3, Moxd1, Mppe1, Mtnr1a, Mtus1, Mylk, Myo1h, Myocd, Naca, Nap1l2, Ndufa9, Necap1,
Nedd4, Negr1, Nfkbia, Nhlrc2, Notch2, Nptx1, Nrcam, Oaz1-ps, Ogt, Olfm1, Opn1sw, Ostm1, Otop3, Otud7a, Otx2, Pals2, Pank1, Paqr3, Pard6b, Parp12, Parp2, Pbx3, Pcdh15, Pcdha2, Pcdhb20,
Pcp2, Pde6c, Pde6h, Pde8a, Pdha1, Peg10, Phlpp1, Pigp, Plekhb2, Plpp5, Pnp, Pnp2, Pnpla3, Pole4, Polr2g, Prdm8, Prickle2, Prmt8, Psip1, Pter, Ptgds, Pwwp3b, Rab33b, Ranbp9, Rapgef2,
Rasa2, Rasgef1b, Rb1, Reno1, Rer1, Rerg, Rhobtb1, Riiad1, Ripply3, Rmnd5a, Rnf115, Ro60, Rpl14-ps1, Rpl27, Rpl5, Rplp1, Rreb1, Rsl24d1, Rtkn2, Rtl8c, Rtn4rl1, Sall3, Scg3, Sec23a, Selenop,
Sgk1, Shisal1, Sirt1, Six6, Slbp, Slc17a7, Slc1a7, Slc24a2, Slc30a5, Slc35f5, Slc35g1, Slc36a4, Slc49a4, Slc6a6, Slc71a2, Slc7a5, Smim13, Smim14, Smpdl3a, Smug1, Snhg4, Snrpd1, Socs3, Sos2, Spcs2,
Spdyaos, Speer4a2, Sphkap, Spryd7, Sptssa, Srp9, Srsf5, St3gal3, Strip2, Stx12, Stx7, STXBP3A, Sumf1, Sv2b, Svip, Swi5, Tafa3, Me1, Tet1, Tet2, Tfdp1, Thumpd1, Tle3, Tm9sf3, Tmbim6,
Tmem158, Tmem245, Tmsb4x, Tob1, Tomm20, Tram1l1, Trappc10, Trhde, Trim13, Ttr, Tuft1, Ube2q2, Ubl3, Uevld, Unc80, Usf3, Usp2, Usp46, Vamp4, Vkorc1l1, Wdr31, Wdr82, Wscd2, Wwc1, Xist,
Ythdc2, Ywhaz, Zbed6, Zdhhc14, Zfp365, Zfp640, Znhit6

Down-regulated or lower (218):
Cngb1, AW549877, Kcnj14, BC059841, Dynlrb2, Lekr1, Plppr4, Slc22a29, Calml4, Pcsk2, Zfp97, Ralyl, Gria2, Rom1, Tmem198b, Fgf12, Zfp386, E230016M11Rik, Cnga1, Shisa4, Pacsin2, 9930017N22Rik, Adcy1, Tfap2a, Zmiz2,
Heatr5a, Psd2, Chdh, Slc6a1, Rpl10a, Amph, Gpc2, Mgarp, Slco4a1, Kcnb1, Lancl2, Ndufs2, Ndrg3, B830007D08Rik, Vstm2a, A930036K24Rik, Tfap2c, 2810421E14RIK, Ppp2r2b, Cadm1, Pla2g7, Rraga, 6330417A16Rik, LOC100505027, Kcnc2,
Homez, Spock3, BC017158, Ndrg4, B4galt1, Abtb3, AI646383, Frmpd2, Ric8b, Snhg11, Ramp3, Tdrd7, Ccna2, D230044B12Rik, Glra2, Rabgef1, St6gal2, Grtp1, 5930436O19Rik, Bnip3, Prr14, 6720462K09Rik, Hunk, Cbln2, Tubb2b,
Rilpl2, Olfm3, Plpp2, Stard7, 2900046D03Rik, Ap2m1, Gad1, Trib1, LOC100503456, Gm3150, Cd200, Eno4, Tmem35a, Gprasp1, C4bp-ps1, 4930406D14Rik, LHFP, Rho, Fhip1a, Arl13b, Plekha2, Nfasc, Aco1, Cfap210, Lamp5,
C030034E14Rik, Cabp4, Abca13, Mpp4, Rmnd5b, Plekha6, DXErtd242e, Mettl3, Uchl1, Cartpt, Rpgrip1, Lrp4, Nhlh2, Nxnl1, GM20309, Arg2, Slc24a1, Ppargc1b, Impg1, Nnat, Glt28d2, Rims1, Duxbl1, 3010001F23Rik, Bhlhe22,
Gng3, Vax2os, Crygb, Polg2, Stx19, Nrl, AU018728, Prkar2b, Cdr2, B930025B16Rik, Atp6v1g2, Dhdh, Unc5c, Nr2e3, Ctxn1, Tubb4a, Spata1, Chodl, Cyb5r1, Dhrs3, Cstpp1, Myo7a, A930005G22Rik, Pde6b, Shisa2,
C130045F17Rik, Tjp2, Gm17750, Nsg2, Esrrb, Pxdn, Gnb1, D7Ertd183e, Nap1l5, Samd11, Slc38a6, Nme5, LOC552908, Tfap2b, Grm7, Cd164, Ret, Synpr, BB116930, Zfp1006, Med20, Cadps, Pax7, Suv39h2, Mlf1,
Gria3, Pla2r1, Qars1, Nadk2, Cfap96, Cdc42ep4, 2310058N22Rik, Asrgl1, Dhcr7, Pdpn, Mmd, Ebpl, 6030458A19Rik, Glb1l2, Cd24a, Rbpms2, D5Ertd121e, Pierce2, Kdm1b, Pcp4, Dach2, Dner, Tubb2a, AI593442, Dzank1,
Gulp1, Samd7, Basp1, LOC552873, Pisd-ps3, Gnat1, 2610030P05Rik, Zfp593os, Gldc, Ccdc126, Dctn1, Reep6, Crabp1, Iqsec3, Rdh12, Impdh2, Arhgap44, Gpsm2

Study: GSE4051
